# VU-0240551

Organism: Homo sapiens
Source: Enrichr library LINCS L1000 Chem Pert Consensus Sigs
Set type: genes differentially expressed after treatment with a drug or compound
Resource: https://maayanlab.cloud/sigcom-lincs/#/Download

Up-regulated or higher (245):
AASDHPPT, ABCA8, ABCE1, ACD, ACLY, ACSL1, ACSL4, ADGRF5, ADORA3, AKT3, ALG5, ANOS1, ANXA1, AP1S2, APOO, ARHGAP15, ARPP19, ASPN, ATF5, ATP6V1C1, ATP6V1D, ATP8A1, BASP1, BCAT1, BEX3,
BGN, BTBD1, C3AR1, CALCRL, CBFB, CCL18, CD14, CD163, CD36, CD93, CDCA4, CDK4, CDKN3, CHEK1, CHRNA3, CKAP2, CLDN5, CLEC2B, CLINT1, CLPX, CNIH1, COL15A1, CPVL, CSE1L, CSGALNACT1,
CTDSP2, CTNNAL1, CXCL5, CXCL8, CYP1B1, CYTL1, DCPS, DHCR7, DKK1, DLAT, DLC1, DLD, DLGAP5, DMXL2, DOCK4, DPM1, DPYD, DYNC1LI2, DYNLT3, DYSF, E2F2, EFNB2, EGR3, EIF2S1, ELK3,
ELOVL5, ENG, EPB41L4B, EVI2A, EXOC5, F3, FABP4, FABP5, FAM171A1, FASTKD5, FBXL12, FJX1, FOXG1, FPR1, FZD6, GALC, GFAP, GIMAP6, GJA1, GMFB, GMFG, GNAS, GNG11, GOLGA8A, GOLT1B,
GPR37, GYG1, HEY1, HOMER1, HSPA14, HSPA8, ID1, IFT52, IL13RA2, IL6, INHBA, INHBB, INSM1, INSR, IRS1, JAG1, JAM2, KCTD12, KPNA3, LAMP5, LAPTM4B, LEPR, LHFPL6, LRRN3, LXN,
LYVE1, MAP7, MAPK6, MARCKS, MCTP1, ME1, MECOM, MERTK, MLF1, MRPS30, MTHFD1, MUC5AC, MYH11, NAE1, NAMPT, NCALD, NFATC3, NLGN4X, NRCAM, NUAK1, NUSAP1, NUTF2, OLFML2B, OXTR, P2RY13,
PCDH9, PCSK1, PDP1, PEX2, PFDN4, PLAT, PLIN1, PLK1, PLPP2, PLPPR4, PLS3, PLXNC1, POPDC3, POSTN, PPARG, PRMT1, PRR7, PSMA3, PSMC2, PSMD6, PTPRN2, PTX3, RBP1, RDX, RELN,
REXO2, RGL2, RGS4, RGS5, RIMS2, RPA3, RPP38, RTN1, S100A7, S100A8, S100A9, SAMD4A, SCD5, SCG2, SEC14L1, SGK1, SLA, SLC25A14, SLC25A15, SLC46A3, SMAP1, SMC2, SMYD2, SPAG6, SPRY1,
SPRY2, SRPRA, SSX1, STAB1, STARD13, STC1, STK10, SYNM, TAF9B, TBCD, TDG, TDO2, TESC, TEX30, TFPI2, TFRC, TGFB2, THAP11, THBS1, THBS4, TIMM8B, TIMM9, TJP2, TLR4, TM4SF4,
TM9SF3, TOR1A, TRIM8, TRPS1, TSPYL5, TXNDC9, UBA2, UCP2, UNC50, VLDLR, VNN2, VSIG4, WIF1, WSB2, ZEB1, ZIC1, ZNF211, ZNF217, ZNF512B, ZNF592

Down-regulated or lower (244):
TOX3, EPN2, ALDH3A2, EFNA1, LIAS, TTC3, CBR4, GPM6B, SLC3A1, TMEM50B, SERPINB9, SLC16A1, LY6E, TIMP3, IRF7, SERPINI1, PHACTR4, FKBP14, VDR, IDH1, SCGB1D2, APOBEC3G, TAP1, ADIRF, PRSS21,
CDKN1B, RNPEP, RGCC, SERPINB5, PLAC8, ZKSCAN1, INAVA, APOB, VAMP1, IL32, BST2, SMC1A, SFRP1, KLF5, RBM47, TP53I3, GSTT1, AFP, S100A14, WSB1, UBXN7, AHNAK2, FOLR1, PRRG4, COLEC12,
RNF128, ALDH2, IGLL1, PKM, IL7R, CFB, CCL20, CAST, RHOB, APOA2, PCP4, HOPX, YPEL5, KRT19, KRT15, SOX4, PRKCB, TNFSF10, RARRES2, PRUNE2, ORM1, HPS5, MXI1, VEGFA, TAOK3,
PAGE4, TBX3, NDRG1, PSMB9, MSLN, MPHOSPH8, NUPR1, TNFAIP8, AOC1, BIRC3, DCAF10, KRCC1, TSC22D3, CARD10, GMPR, GUK1, PALLD, PCK2, CES2, LSM5, MYBL1, TOMM20, HERPUD1, PHLDA2, DSP,
DIXDC1, GAS1, CRABP2, UBE2G2, BTG2, MICAL1, CXCL13, RNF19B, FGG, ETHE1, CYP4B1, JCHAIN, GM2A, NPIPB3, BLNK, IL6R, SLC6A8, CEACAM5, SCNN1A, ZNF430, MTMR11, LMO4, ADD3, HOXC10, MOCOS,
PDZK1IP1, CTDSPL, RYBP, KIAA0930, TNFRSF21, SRC, ERLIN2, OLFM4, CDK14, HCFC1R1, RAB29, MARF1, COL4A3, MT1F, EZR, KCNK5, CITED2, PPP1R3C, SULT1A1, CAPG, CSRP2, CDK7, NLRP2, SLC15A2, SPINT1,
AZGP1, CD69, TRIM38, MID1IP1, CD9, BPHL, FGB, ALDH9A1, ERP29, SLC7A8, SH3YL1, ST6GAL1, RIOK3, TFF3, ALB, ACKR3, AKR7A2, TMEM45A, DDIT4, SERPINB2, CRYBG1, RBM38, TSPAN1, BIK, STK38,
PENK, ARG2, MSMB, BHMT2, OPN3, LAMB3, MME, ERBB4, ABAT, CEACAM6, PRODH, CCNG2, REL, NVL, ADGRG2, CLEC11A, CALR, ASS1, SLC2A3, ECM1, SCGB2A2, SELENBP1, SFTPD, PRSS8, HLA-DQA1,
HMOX1, CORO1C, FXYD3, HLF, APOA1, BCR, NBL1, FBLN1, COL4A6, BPGM, NRIP3, ATF3, MT1X, SMYD3, STUB1, SREK1IP1, SLC44A4, RTN2, NEFH, CDC20, PACSIN2, PSMB8, EIF5, RIPK4, MZB1,
GPC3, SLC16A4, RBM34, SLC38A1, ITGA3, MAOB, TSPO, MAST4, LRRC37A3, COL7A1, FIS1, GPX1, MICAL3, FLNB, ATP8B1, NDN, CLEC2D, HMG20B, PLAAT4
